Organism: Homo sapiens
Source: Harmonizome dataset Tahoe Therapeutics Tahoe 100M Perturbation Atlas
Set type: drug perturbation
Association: gene-drug perturbation associations by differential expression of gene following drug perturbation
Measurement: gene expression by RNA-seq

Increased expression (100):
- FN1 (fibronectin 1)
- MCL1 (MCL1 apoptosis regulator, BCL2 family member)
- SCD (stearoyl-CoA desaturase)
- PCBP2 (poly(rC) binding protein 2)
- EFNA5 (ephrin A5)
- PGK1 (phosphoglycerate kinase 1)
- EEF2 (eukaryotic translation elongation factor 2)
- PSD3 (pleckstrin and Sec7 domain containing 3)
- AGAP1 (ArfGAP with GTPase domain, ankyrin repeat and PH domain 1)
- HSP90AB1 (heat shock protein 90 alpha family class B member 1)
- VIM (vimentin)
- IGFBP3 (insulin like growth factor binding protein 3)
- HSP90B1 (heat shock protein 90 beta family member 1)
- RASSF8 (Ras association domain family member 8)
- EPB41L3 (erythrocyte membrane protein band 4.1 like 3)
- CANX (calnexin)
- ENO1 (enolase 1)
- FNDC3B (fibronectin type III domain containing 3B)
- RPL3 (ribosomal protein L3)
- GPRC5A (G protein-coupled receptor class C group 5 member A)
- CRIM1 (cysteine rich transmembrane BMP regulator 1)
- LIMCH1 (LIM and calponin homology domains 1)
- TMX4 (thioredoxin related transmembrane protein 4)
- STC1 (stanniocalcin 1)
- ASPH (aspartate beta-hydroxylase)
- DGKD (diacylglycerol kinase delta)
- HERC4 (HECT and RLD domain containing E3 ubiquitin protein ligase 4)
- TGFBR1 (transforming growth factor beta receptor 1)
- CDH13 (cadherin 13)
- NPAS2 (neuronal PAS domain protein 2)
- TRIO (trio Rho guanine nucleotide exchange factor)
- MYOF (myoferlin)
- PYGL (glycogen phosphorylase L)
- INHBA (inhibin subunit beta A)
- PDLIM5 (PDZ and LIM domain 5)
- RPS18 (ribosomal protein S18)
- SERPINE2 (serpin family E member 2)
- LDHA (lactate dehydrogenase A)
- GNPDA1 (glucosamine-6-phosphate deaminase 1)
- DNER (delta/notch like EGF repeat containing)
- ADGRD1 (adhesion G protein-coupled receptor D1)
- FLNB (filamin B)
- SEMA3A (semaphorin 3A)
- SPTBN1 (spectrin beta, non-erythrocytic 1)
- DDIT4 (DNA damage inducible transcript 4)
- APP (amyloid beta precursor protein)
- DOCK4 (dedicator of cytokinesis 4)
- LAMC1 (laminin subunit gamma 1)
- CALR (calreticulin)
- SLC44A1 (solute carrier family 44 member 1)
- COL4A6 (collagen type IV alpha 6 chain)
- S100A6 (S100 calcium binding protein A6)
- CTBP2 (C-terminal binding protein 2)
- RERE (arginine-glutamic acid dipeptide repeats)
- ERRFI1 (ERBB receptor feedback inhibitor 1)
- HLA-A (major histocompatibility complex, class I, A)
- NR4A1 (nuclear receptor subfamily 4 group A member 1)
- PTMA (prothymosin alpha)
- NPM1 (nucleophosmin 1)
- SMOC1 (SPARC related modular calcium binding 1)
- CD46 (CD46 molecule)
- LOXL2 (lysyl oxidase like 2)
- TNFAIP3 (TNF alpha induced protein 3)
- SLC2A3 (solute carrier family 2 member 3)
- DYNC1H1 (dynein cytoplasmic 1 heavy chain 1)
- SNCA (synuclein alpha)
- NFE2L1 (NFE2 like bZIP transcription factor 1)
- DHFR (dihydrofolate reductase)
- LMNA (lamin A/C)
- PDE3A (phosphodiesterase 3A)
- GNAS (GNAS complex locus)
- SOX9 (SRY-box transcription factor 9)
- IL6 (interleukin 6)
- CTNNA1 (catenin alpha 1)
- PBX1 (PBX homeobox 1)
- SPOCK1 (SPARC (osteonectin), cwcv and kazal like domains proteoglycan 1)
- PDGFA (platelet derived growth factor subunit A)
- CHL1 (cell adhesion molecule L1 like)
- NHS (NHS actin remodeling regulator)
- LAMB1 (laminin subunit beta 1)
- SAR1A (secretion associated Ras related GTPase 1A)
- SQSTM1 (sequestosome 1)
- ARHGAP5 (Rho GTPase activating protein 5)
- MAFK (MAF bZIP transcription factor K)
- TPM3 (tropomyosin 3)
- TBC1D8 (TBC1 domain family member 8)
- MGAT5 (alpha-1,6-mannosylglycoprotein 6-beta-N-acetylglucosaminyltransferase)
- PPP1R15A (protein phosphatase 1 regulatory subunit 15A)
- GIGYF2 (GRB10 interacting GYF protein 2)
- BASP1 (brain abundant membrane attached signal protein 1)
- HNRNPA1 (heterogeneous nuclear ribonucleoprotein A1)
- NEK7 (NIMA related kinase 7)
- BZW1 (basic leucine zipper and W2 domains 1)
- AKAP12 (A-kinase anchoring protein 12)
- ITPRID2 (ITPR interacting domain containing 2)
- PPFIA4 (PPFI scaffold protein A4)
- FAM13A (family with sequence similarity 13 member A)
- CTSL (cathepsin L)
- CD109 (CD109 molecule)
- IL1RAP (interleukin 1 receptor accessory protein)

Decreased expression (100):
GAPDH, TXNRD1, PDE4D, PDE10A, SLC2A13, TPT1, RPS6, PITPNC1, ACTG1, RPLP1, NALF1, HSP90AA1, TM4SF1, RPS24, GDA, PTGR1, RPS2, DHX9, RPL36A, RPLP0, RPL7A, RPS21, RGS2, ZNF207, IFIT3,
RPL35A, RPS23, ADARB2, FUS, RPLP2, DPP10, RNF19A, ASPM, PRKD3, RTN4, RBM39, SLC7A11, COL8A1, NT5C2, RPL19, AGTPBP1, MARCHF7, IMMP2L, PRKN, RPL28, HSPA8, RPL39, VDAC1, ATP2B1, SLC38A2,
IFIT2, NRCAM, RAB10, TAF1D, KYNU, GPAT3, RPS15, RPS16, PDIA3, TNPO1, PTPRM, S100A10, RPS10, RPS25, PLCB4, TUBA1B, JMJD1C, CNOT1, AKR1C1, PTP4A1, RPL38, RPL9, RPS8, MBD5, XPR1,
CENPF, DNAH14, MDM2, RPL32, PUM2, MKI67, TUSC3, AP2B1, TCERG1, RPL6, NOP58, CLTC, CADM2, UBE2K, RPS19, VTI1A, KPNB1, RPL5, ZSWIM6, FNDC3A, ERC2, KIAA0825, POLR2A, MAP1B, XPO1

Gene set: Methotrexate_NCI-H460
Methotrexate perturbation in NCI-H460 cell line (Tahoe Therapeutics)
